# TOB2

Organism: Homo sapiens
Source: Harmonizome dataset LINCS L1000 CMAP CRISPR Knockout Consensus Signatures
Set type: gene perturbation
Association: gene-gene associations by differential expression of gene A following perturbation of gene B
Measurement: gene expression by L1000 assay

transducer of ERBB2, 2. TOB2 belongs to the TOB (see TOB1; MIM 605523)/BTG1 (MIM 109580) family of antiproliferative proteins, which are involved in the regulation of cell cycle progression.[supplied by OMIM, Apr 2004] (NCBI Entrez Gene Database, 10766)

Increased expression (249):
LTF, S100A9, SLPI, TNFSF10, LCN2, SERPINA1, CFB, GLOD4, CXCL10, GBP1, CSTA, SELL, CA2, GABRP, S100A8, PI3, TACSTD2, DEFB1, ATF3, ANXA3, MNDA, CNN3, KRT5, STEAP1, ANXA1,
S100A12, MYO1C, LEF1, CD40, KRT15, CXCL13, RCAN1, BCL2A1, BIRC3, MAL, JCHAIN, RTP4, PSMB9, SLC16A1, ISG20, LCP1, PEA15, MME, S100A7, XIC, IFI44, TRIM22, UBE2L6, GCH1, H1-0,
KIFAP3, APOBEC3B, GOLT1B, NIBAN1, PLBD1, NCF2, IFI16, MAGEA3, SINHCAF, ARHGEF3, CHI3L1, LY96, KRT6A, KLK10, TARP, CXCL11, ITGAM, RALB, KRT14, RGS4, IL15RA, IFIT3, MT1X, CD59, PLAUR,
CSRP3, ARG1, LAMP3, MX1, SP100, PITX3, SMYD2, SERPINB2, IRF1, FHIT, MS4A3, IFI30, DAXX, KLK7, CD38, STAT1, KRT6B, BAMBI, CLDND1, SLC5A6, DEFA4, ATP6V1C1, CD200, SLC4A1, CD74,
WFDC2, BTG3, FCN1, MMP8, PLSCR1, IL2RG, STAM, RGS10, PRAME, CTSG, DNAJA3, FZD6, PAK1, APOBEC3G, RASGRP1, IFI27, SIRT3, EGR1, POU2AF1, CD53, GIMAP4, ATP6V1H, RELB, CCR7, MT1G,
SLC7A7, OPTN, HBD, RIPK2, HLA-DOB, KRT16, ARID4A, C5AR1, EVI2A, WARS1, ELANE, KRT17, PRPF18, DAZAP2, IVNS1ABP, SPON1, DRC9, FOSL2, RIPOR2, HSPH1, CEACAM8, HACD1, STXBP6, GGH, NMD3,
AIM2, HCP5, PREPL, ABHD4, ALB, SERPINH1, IL15, MT2A, RHCG, HSPA1A, GCA, TIMM9, GAB2, ERAP2, GLUL, BMAL2, SARS1, TCN1, APOL2, IFI44L, SAT1, ALOX5, AGPS, H2AC6, PEG10,
ATP6V1D, BLVRB, IFI35, TMEM14A, GADD45A, MPP1, MT1F, FOLR1, CXCL8, ASNS, MAPK1, GDI2, IDO1, PLK2, PSTPIP2, GLUD2, EYA2, REEP5, ORM1, POLB, SCGB2A1, RAD23B, BTN3A3, TM4SF1, BID,
CYBRD1, LY6D, ATP6V1B2, PDZK1IP1, MUC16, SERPINB9, CD48, MAFB, CDK14, ABI1, IFIH1, MAX, IFIT1, KPNA4, OAS2, HERC6, ITK, TFDP2, CASP7, MPO, SYNE3, NCOA4, FXYD3, ALAS2, LAMC2,
DPYD, GALNT3, BCAT1, TP53I3, TNFRSF12A, USP15, SH3GLB1, SELENOT, SCEL, NT5E, ALCAM, GZMA, UBASH3A, DUSP14, MT1HL1, PRDX6, RESF1, TGIF1, SAMSN1, ENTPD1, CD2, CD86, TREM1, USP25

Decreased expression (249):
RPS4Y1 GAPDH MAP7 KDM5D EIF1AY LPCAT1 MYH11 ZBTB20 CEACAM5 CXCL14 LIMCH1 ZNF721 ZNF160 DDX3Y NOTCH2NLA OLFM1 HOPX DKFZP586I1420 PTK2 ATP8B1 DEGS1 MAOA PROM1 FBXW12 TOX3
AMIGO2 TIMP3 ADGRG6 ADO HAUS2 AGR2 FRZB CGA PRR11 TGFBR3 RBPMS PTPN13 ADGRG2 SOWAHC TIMP1 KRT20 CALCA APOD SEPTIN10 MMP3 ADGRF5 CYTL1 ARHGEF40 DPYSL3 ATP5ME
PCSK1 PLN LGALS1 GUSBP3 HMGB3 ENPP1 AQP1 SPINK2 COMP SPINK1 SLC25A6 PLA2G2A AQP3 PRDX2 PTP4A2 ISYNA1 DAPK1 LGR4 DACH1 TSPAN12 FHL1 GPM6A RNASE1 INSM1 ABCC3
ADCY9 GSTT1 HOXC6 TENT5A FCGBP CLEC3B SCRG1 COL4A3 MGP TAOK1 PDE10A IGFBP1 CRLF1 SCD ABCA2 UGT2B17 ACTG2 NFATC3 COL3A1 USP9Y DIP2A LPAR1 SCAF4 MBL2 MMP1
SYNM CYP26B1 GALNT11 NDNF TFPI YTHDF1 GOLGA8H CYBA IPO13 NFIB IL6R HOXC10 SLC3A1 GTSE1 MSANTD2 PGAM1 HIP1 CRIM1 ZNF611 RGS5 TXLNA WSB1 SERPINF1 ATP1A2 ACKR3
HMG20B GAL FGFR1 PPP1R14B METRN VPS13A HELLS TAGLN GTF2H3 PFDN4 SLC38A1 AXL KIAA0930 LTBP2 EEF1D ADIRF NPY1R TPSAB1 HSD17B2 LEFTY1 SLC75A1 RPL23AP32 LONP2 IRX5 CPE
CPS1 KIF14 NUP210 NVL GAREM1 FST SORBS1 PAX6 FABP1 NPIPB3 ATP9A GPSM2 DYNLL1 NAA40 GPX3 ELN LPP FASN SYNC STAG2 DCLK1 CHEK2 PDLIM5 ABCA8 MPDZ
DPYSL2 NYNRIN FBLN5 MPHOSPH9 CADM1 EEF1A2 MUC2 CNMD BMP6 NKX2-1 SMAD7 GAS1 MYBL1 CIT SYNE1 LARS1 NLGN4X NR2F6 TTTY15 CHGB ASS1 SPATA20 MAF MICALL2 KLHL23
POLR1B RABAC1 ABCB1 SDC1 ZCCHC24 FAM169A SLC39A6 SKIC2 SORL1 PPARG HAUS3 RNF128 SGCG BRD2 NFASC GRAMD4 SFXN3 CHMP2A PBX1 SETBP1 PRUNE2 IMPA2 NR1I2 TSPAN13 SLC6A8
CACNA2D2 TFPI2 SLC24A3 SFTPB TACC3 SSH3 EDF1 CUX1 TFF3 ZNF551 FBLN2 PLCB3 ZBTB7A ATMIN PMP22 EPN2 CPT1A RBM26 FOXF1 EPB41L3 TLE2 SORBS3 ZMIZ1 MYO5C

Link: https://ncbi.nlm.nih.gov/gene/10766
